# Risperidone-400 uM in DMSO-Rat-Primary rat hepatocytes-1d

Organism: Rattus norvegicus
Source: Enrichr library DrugMatrix
Set type: genes differentially expressed in rat or human cells and tissues after a compound
Resource: https://ntp.niehs.nih.gov/drugmatrix/

Up-regulated or higher (193):
Serpina3c, Yipf5, Hspa5, Nme2, Siae, Asns, Cebpd, Ube2f, Mrps18b, Tecpr1, Bri3, Msmo1, Degs1, Sec23b, Ifrd1, Dnajc3, Psph, Btg2, Zfp598, Rassf1, Gar1, Gtpbp2, Fam98a, Abcf1, Eif5,
Carhsp1, Fetub, Ppa1, Paox, Ssr2, Gspt1, Serp1, Isg20l1, Larp4b, RGD1565157, Slc17a5, Ddx27, Ldha, Map4k4, Tmem147, Golga4, Cd14, Nupr1, Bag2, Dnlz, Prmt2ip, Gadd45a, Mrpl9, Rpl23, Psmd4,
Anpep, Ube2b, Arl8b, Dennd5a, Gem, Arfgap3, Casp4, Ap1ar, Aatf, LOC100912041, Pitpnb, Pmp22, Sdf2l1, Manf, Atp6ap2, Wars1, Ccdc86, Lmbrd1, Tmed10, Spcs3, Osbp, Cstb, Arih1, Fam32a, Atp6v1f,
Slc3a2, Abhd2, Lamp1, Hadhb, Rbm10, Ehd4, Ssx2ip, Txn1, Grn, Klf4, Ttc1, Fads3, Cnot10, Dnajb9, Tmem248, Vac14, Bzw1, Atosb, Iars1, Sec22b, Eif2s2, Fkbp1a, Chmp5, Uso1, Trim35,
Zwint, Lars1, Hbp1, Gdf15, Scmh1, Rnps1, Ngdn, Adh1c, Eif4ebp1, Tmbim6, Rpl12, Secisbp2l, Pum3, Ubqln1, Tollip, Pole4, Fen1, Ntmt1, Ubl4a, Med10, Sars1, Atp6v0b, Lgals3, Naxd, Cdv3l1,
Birc2, Manba, Maml3, Ccng1, Tnfrsf12a, Dnase2b, Slc38a2, Chac1, Rbbp6, Cc2d1b, Psat1, Zeb1, Nop58, B3galnt1, Hspb8, Rab21, Tsc22d2, Dpm2, Cisd1, Tars1, Sec11c, Btg3, Ufsp2, Lcn2, Gars1,
Armcx3, Ube2g2, Dot1l, Rsad2, Fkbp11, Mvd, Hbs1l, Hip1r, A2m, Otud4, Ifrd2, Fmnl3, Fem1b, Rps20, Ybx3, Pmm2, Plpp5, Commd8, Cnn3, Cdkn1a, Atp6v1h, Wbp2, Commd6, Npc2, Stmn1,
Pprc1, Wdfy1, Plekhb2, Pelo, Smad4, Pdrg1, Oser1, Glod5, Alb, Btbd10, Ciao2b, Erlin1, RGD1563521, Ube2j1, Atp6v1a, Crem, Atf3, Alkbh3

Down-regulated or lower (407):
Abcb6 Acaa1b Acaa2 Acadl Acadm Acadvl Acta1 Acta2 Adi1 Adora3 Adtrp Auh Agrn Ak3 Akr1a1 Akr7a3 Akt1 Aldh3a2 Ang Anp32a Anxa5 Apcs Apoa2 Apoe Arf4
Arhgap8 Arl2bp Arl6ip5 Asgr1 Atp1b1 Atp5f1a Atp5f1c Atp5f1d Atp5mc1 Atp5mc2 Atp5mc3 Atp5mf Atp5pb Atp5po Avpr1a Babam2 Bcap31 Bex3 Bnip3l Bola1 Bsg Btbd2 Btf3 C13h1orf115 C1h11orf58
C9 Ca3 Cacul1 Calm2 Calm3 Cav1 Cavin3 Cbr4 Ccni Cd1d1 Cd63 Cdc42 Cdc50a Cdh1 Cfl1 Churc1 Cib1 Cidea Cideb Cldn3 Clu Cnih4 Cnp Col18a1 Comt
Cops9 Copz1 Cox5a Cp Cpb2 Cpn1 Cr1l Crb3 Creg1 Csrp1 Ctdsp1 Ctnnal1 Ctsc Cxcl11 Cxcl16 Cxcl9 Cxxc5 Cyb5a Cyp2c22 Cyp2c6 Cyp2e1 Cyp4f6 Dars1 Decr1 Dek
Dhrs1 Dnpep Dpp4 Dstn Dus1l Dusp3 Dynll1 Ebpl Eef1b2 Eef1g Eef2 Egln1 Egln3 Ei24 Eif3h Eif4a1 Emc10 Enpep Ephx1 Esd Ethe1 Exosc4 F10 F5 Fam120a
Fam162a Fcgrt Flna Fth1 Gabarap Galnt2 Gbe1 Gc Gclc Gclm Gldc Glul Gnb1 Gpm6a Gstm1 Gsta3 Gstp1 Gstt3 Guk1 Gusb Gypc Hacd2 Hadh Hcfc1r1 Higd2a Hikeshi
Hmgn1 Hmgn3 Hmox1 Hnrnpa1 Hnrnpk Hnrnpm Hp Hprt1 Hsbp1 Hsd17b6 Hspa8 Hspe1 Iftap Ilk Insig2 Irf1 Irf7 Itih3 Itm2c Itpa Jagn1 Khk Pnp Lage3 Lamp2
Ldhal1 Lhpp LOC100125365 LOC100910973 LOC120101643 LOC685548 Lsr Ltap1 Lurap1l Lypla2 Macroh2a1 Mal2 Map2k5 Mfge8 Mgat1 Mgst1 Mif Mpc1 Mpnd Mpp1 Mrfap1 Mrpl16 Mrpl17 Mrpl18 Mrpl28
Mrps12 Mrps33 Mtarc2 Mtch2 Mtmr11 Myadm Naxe Ndufa3 Ndufaf8 Ndufb10 Ndufb11 Ndufb5 Ndufb7 Ndufb8 Nedd4 Nedd8 Nek7 Net1 Nfe2l2 Nherf1 Ninj1 Nipsnap1 Nipsnap3a Nlgn2 Nme3
Nsdhl Oas1k Ola1 Orm1 Ostf1 Pah Palm2akap2 Pawr Pdcd6ip Pdlim1 Pdlim5 Pecr Perp Pfdn1 Pfdn5 Pgam1 Pgk1 Pgls Pgrmc1 Phb2 Phlda3 Pkdcc Pkig Pkp2 Plaat3
Plat Plbd2 Plcg1 Plpp2 Pnrc1 Polr2g Pon1 Ppfibp1 Ppp1r14a Ppp2cb Ppp2r1b Prdx1 Prdx2 Prelid1 Psma1 Psma4 Psma5 Psma6 Psmb10 Psmb2 Psmb7 Psmb9 Psmd2 Psme1 Psme2
Psmg1 Ptcd3 Ptgr1 Ptpn21 Pttg1ip Qprt Rab11b Rab17 Rab5if Rack1 Rarres2 Rbbp7 Rbis Rbp1 RGD1561181 RGD1564906 RGD1565889 Rhoa Rhoc Rnase4 Rnf128 Rnf7 Rnls Rpl10 Rpl10a
Rpl29 Rpl32 Rpl39 Rps10 Rps11 Rps15 Rps17 Rps19 Rps3a Rps5 Rps6 Rps8 Rraga Rras S100a16 Sdhb Sdhd Selenbp1 Selenof Selenop Selenow Serpina10 Serpinb9 Sert1 Sh3bgr
Shmt2 Skap2 Slc16a3 Slc22a1 Slc22a18 Slc25a3 Slc31a2 Slc38a3 Slc39a4 Slc40a1 Slc4a4 Smad5 Smpd1 Sms Snrpel1 Snw1 Snx3 Spp2 Sptbn1 Sqor Srd5a1 St3gal6 Stap2 Stat3 Stmp1
Stradb Sub1 Swi5 Tagln Tagln2 Tbca Tdrd7 Tes Tgm2 Timm23 Tm4sf4 Tmed7 Tmed9 Tmem14c Tmem205 Tmem223 Tmem50a Tmt1a Tnfrsf9 Tomm22 Tpt1 Trak2 Tram1 Trap1 Tsc22d1
Tsen34 Tspan3 Tst Tuba1b Tubb4b Tubb5 Ube2l6 Ube2r2 Ubl3 Ugp2 UGT1A6 Ugt2b15 Uqcrc2 Uqcrh Urah Urod Usp5 Vmp1 Vps25 Vps29 Vps9d1 Vtn Wbp1l Wdr83os Wfdc2
Wsb2 Xpc Ybx1 Ythdf3 Ywhah Zfp36l1
